GSE205540 2 V 1 PHLORIDZIN MOUSE
Mus musculus, Enrichr library RummaGEO DrugPerturbations 2025

Study: GSE205540
Set type: genes differentially expressed after treatment with a drug or compound
Resource: https://rummageo.com/

Up-regulated or higher (364):
Inhba, Rock2, Cx3cl1, Nxf1, Col5a2, Myc, Tra2a, S100g, Mmp2, Rassf2, Jpt2, Cebpg, Scfd1, Wls, Tes, Polr3d, Gpr153, Col5a1, Clnk, Acaca, Aldh18a1, Boc, Mbnl2, Samd4, Itgax,
Usp48, Selenon, Rundc3b, Cox6a2, Elovl7, Adcy7, Rrp12, Fgd3, Scpep1, Gale, Arf4, Sh3pxd2b, Farsa, Col3a1, Atp8b2, Neurl1b, Slc7a6, Ddx28, Map4k4, Ehd2, Hcar1, Nup93, Dbf4, Ddx50, Tmem65,
Cbx6, Wnt7a, Fbn1, Prc1, Sec23b, Elmod1, Wfdc3, Ago3, Pfkp, Mrc2, Mtmr11, Setd7, Ahnak, Rnf185, Nol10, Ovol2, Plekha1, Steap1, Ddr2, Pdgfra, Rnf150, Clcf1, Kif11, Rhbdf1, Epdr1,
Nptx2, Emp1, Grhl1, Perm1, Fstl1, Arhgef17, Nabp1, Cpz, Cks1b, Stil, Runx1, Ets2, Ctps1, Preb, Myof, Zfp142, Ms4a7, Adam8, Usp37, Cyth4, Hdac9, Kif22, Peg10, Srm, Fblim1,
Gmppb, Hyou1, Hpgds, Adamts9, Tagln2, Tm6sf1, Phlda3, Angpt2, Psat1, Utp20, Snd1, Cenpf, Wnt10b, Zbtb18, Ptafr, Scx, Hivep3, Gdf9, Ska2, Coro2a, Derl3, Spdl1, Prkab2, Nsd2, Nup188,
Otud7b, Dkk1, Tead1, Yrdc, Tnxb, Spag5, Ccdc80, Uba5, Col1a1, Igfbp1, Trp53inp1, Dcaf10, Col6a6, Sec23ip, Asph, Npas4, Smox, Rab3gap2, Aspm, Shc2, Mdn1, Hells, Arrb1, Slc7a11, Knstrn,
Antxr1, Rab11fip5, Cfap69, Nop58, Utp23, Aldh1l2, Anxa1, Ect2, Mbp, Dot1l, Ssr3, Fkbp11, Thbs2, Cdc20, Bhlha15, Kcnv2, Ptpn14, VENTX, Arhgap22, Adgra2, Serp1, Cip2a, Cacna2d1, Tceal9, Usp43,
Tpcn2, Arhgap11a, Plod2, Wdfy4, Pcdh7, Bicc1, Hspa13, KIF4A, Rap2b, Slamf7, Slc30a4, Areg, Tpx2, Dxo, Ccdc120, Nbdy, Ero1a, Cxcr4, P3h1, Hhipl1, Septin8, Atf3, Src, Epb41l2, Ltbp3,
Prmt3, Cerk, Csnk1e, Arhgap10, Phgdh, Smim3, Tac1, Pbk, Gfpt1, Ska3, Khdc4, Anxa2, Cd5, Fam135a, Dock2, Cad, Havcr2, Depdc1a, Slc7a1, Svep1, Afap1, Ccdc149, Nhs, G2e3, Iqgap3,
Sec61g, Heatr5a, Rad17, Rap1gap2, Arfgap3, Sacs, Lrrc28, Pbdc1, Cyrib, Arhgap45, Col12a1, Tenm4, Ccnd1, Tgfb2, Srpk1, Mark2, Rmp64, Adam12, Gsdme, Abcc4, Gpr137b, Pgd, Col6a3, Trib3, Aebp1,
Gpr132, Usp34, Armcx3, Mxra8, Arhgef2, Smc2, Gls, Srprb, Tmed9, Rbl1, Fgd1, Gins3, Clip2, B4galt6, Ptx3, Tmem39a, Kif20b, Gtpbp2, Neurl3, Abcc1, Col1a2, Clmp, Lrrfip2, Polq, Hk3,
Tspyl2, Srxn1, Htra1, Cdk1, Ppan, Sparcl1, Vars1, Calca, Rbm14, Myef2, Hid1, Reep5, Plekhm3, Nrg1, Grm2, Drc2, Ip6k3, Mphosph10, Dhrs9, Zfyve16, Mast4, Chrna4, 6430548M08Rik, Cenpe, Tnfaip6,
Robo2, Cdca5, Krt20, Adam19, Dnm1, Gpr88, Hmmr, Cd84, Gpsm1, Edem2, Lonrf1, Ncaph, Far1, Bmp8b, Blnk, Txndc5, Slc17a9, Dnajc5, Ncapd2, Mideas, Plk4, Sntb2, Dusp11, Aurkb, Rin1,
Lcorl, Asb6, Wnt4, Pus7l, Slc35b1, Stt3a, Hmgn3, Akna, Tacc3, Grb10, Entpd7, Rcan1, Capg, Rftn1, Atp8b4, Cenpi, Cep192, Myo5a, Gmip, Nans, Ptgis, Adamts2, Mknk1, Knl1, Fcna,
Fgf2, Cd63, Afg2a, Nme6, Ccne1, Adora2b, Trim46, Ak1, Stap1, St8sia4, Gas2l3, Zfp451, Sox4, Cyb5r1

Down-regulated or lower (361):
Aamdc, Aars2, Aass, Abcb10, Abcb6, Abcb8, Abcg8, Abhd14a, Abhd14b, Abhd16a, Abtb1, Acot8, Acsm1, Acsm3, Acvr1b, Acy1, Adcy9, Adh5, Adhfe1, Adss1, Adtrp, Agxt, Aifm3, Ak3, Akap1,
Aldh1l1, Aldh8a1, Angptl4, Ankrd13c, Ankrd33b, Anp32a, Antkmt, Anxa11, Ap3s2, Apeh, Aqp11, Aqp9, Arhgap23, Arhgap5, Arl4d, Armc8, As3mt, Aspdh, Atg2a, Atg5, Atg7, Atp11c, Atrnl1, Atxn7l3b, Azgp1,
B4gat1, Bag4, Bckdha, Bid, Bloc1s1, Bltp3b, Bmp1, Brap, C2cd4d, C8b, Ca5a, Calcoco1, Camk2b, Casp7, Casp9, Cd1d1, Cdadc1, Cenpb, Cenpx, Ces4a, Chdh, Chic1, Chpt1, Clcn2, Clmn,
Cmtm8, Cog4, Col18a1, Copg2, Coq3, Cped1, Cpn2, Cpox, Cpsf4l, Cpt1a, Cradd, Crbn, Creb3l3, Crybg1, Csk, Csrp3, Ctso, Cul4a, Cutc, Cyp2e1, Cyp2u1, Cyp7b1, Dcaf11, Dcaf17, Def8,
Dglucy, Disp2, Dlg3, Dmac2, Dnajc19, Dnajc30, Dpyd, Dram2, Dtd1, Ebpl, Echdc3, Echs1, Eif4ebp2, Enho, Epb41l4b, Epm2a, Epn1, Eral1, Erbb3, F7, F9, Fam199x, Farp2, Fbxo9, Fech,
Fgf1, fh, Fhip2a, Fitm1, Flad1, Fn3krp, Foxo4, Frem3, Fuz, Fyco1, Gab1, Galnt4, Ganab, Gclm, Gde1, Gfra1, Ggact, Gls2, Glul, Glyctk, Gna12, Gnptg, Gpr180, Grhpr, Gtpbp10,
Haao, Hacl1, Hal, Hebp1, Hectd4, Hmgxb4, Hnrnpl, Hopx, Hoxc11, Hpn, Hsd3b7, Hyal2, Ido2, Igf1, Igfbp4, Igip, Insr, Ipmk, Ivd, Klhl24, Kmo, Lamp2, Lcat, Ldhd, Ldlrad4,
Letm1, Lgr4, Lhpp, Lims2, Lipe, Lrit1, Lrp3, Lrp4, Lypla1, Maf1, Magix, Man2a1, Manba, Map3k4, Marchf2, Marchf6, Marf1, Mat1a, Mcc, Mgam, Micu2, Mmd, Morn2, Mpdz, Mrps5,
Mthfd1, Myh7b, Myo6, Myorg, Naprt, Nbr1, Ncald, Ndrg2, Ndst1, Neurl1a, Nicn1, Nlrp12, Nme3, Nnmt, Npr2, Nr5a2, Hrg, Nt5dc1, Nubpl, Nxpe2, Oaf, Oat, Oaz1, Ocln, Oplah,
Optn, Osgepl1, Pafah2, Pank1, Pank2, Pard3, Pcmtd1, Pcnx1, Pdxk, Pgpep1, Pigs, Pik3r4, Pipox, Plg, Plpp3, Poglut1, Pomk, Ppara, Ppm1k, Ppm1m, Ppp6r2, Prkcz, Proz, Pskh1, Psma1,
Ptdss1, Pten, Pxmp2, Qrfp, R3hcc1, R3hdm4, Rab11fip4, Rab17, Rab5b, Rabl3, Rbl2, Rdm1, Retreg2, Retreg3, Rgp1, Rhbg, Rnf19a, Rnf217, Rnpepl1, Rpap1, Rxra, Scap, Scaper, Scarb1, Scarb2,
Sdhaf4, Sdr42e1, Sft2d1, Siva1, Slc17a5, Slc1a2, Slc22a3, Slc22a5, Slc25a12, Slc25a17, Slc25a42, Slc25a48, Slc30a6, Slc31a1, SLC35E2B, Sat2, Slc38a4, Slc66a1, Slc8b1, SLCO1B3, Slco2b1, Sltm, Smarca2, Snap47, Sp4,
Sphk2, Sptbn2, St6galnac6, Stpg2, Sumf1, Suox, Susd4, Syce2, Syt3, Tbc1d8, Tbc1d9b, Tbccd1, Tenm3, Tex264, Tfr2, Tinagl1, Tlcd2, Tm2d2, Tmem147, Tmem184a, Tmem19, Tmem220, Tmem86b, Tmem94, Tmem98,
Tpcn1, Tpmt, Tram2, Trip4, Ttc33, Ttc38, Ttc7, Ttpa, Ube2u, Ube4a, Ugt3a1, Umad1, Upb1, Uqcc3, Vav2, Vps41, Wnt5b, Wrn, Xpa, Xrcc5, Xylt2, Yes1, Ypel3, Zap70, Zbtb16,
Zbtb44, Zcchc24, Zdhhc9, Zfp354b, Zfp518a, Zfp746, Zkscan1, Zkscan5, ZNF644, Znrf2, Zxdc
